# 6hr glibenclamide

Organism: Rattus norvegicus
Source: Enrichr library TG GATES 2020
Set type: genes differentially expressed in rat or human cells and tissues after a compound
Resource: https://toxico.nibiohn.go.jp/english/

Genes (58):
Arhgap6, Bcl6b, Cars1, Ccl26, Cdkn1a, Cldn10, Cpt1a, Cxcl9, Dusp6, Ech1, Evc, Fam20c, Fasn, Fgf21, Foxo3, Gadd45a, Gadd45g, Gpd2, Hamp, Helb, Ifit2, Igfbp2, Inmt, Inpp5e, Irf2bpl,
Isg15, Jun, Junb, Klf10, LOC100912622, LOC102546432, Lpin2, Lrrfip1, Ltc4s, Map4k3, Nim1k, Npas2, Nufip2, Phtf2, Pkp4, Plekhb1, Plin2, Pmepa1, Ppil3, Psat1, Rchy1, Rgs2, Sgpl1, Slc22a25, Slc35d2,
Sorl1, Syne1, Tamm41, Tef, Tfrc, Trib3, Trio, Zfhx3
